# Acetaldehyde

Organism: Homo sapiens
Source: Enrichr library LINCS L1000 Chem Pert Consensus Sigs
Set type: genes differentially expressed after treatment with a drug or compound
Resource: https://maayanlab.cloud/sigcom-lincs/#/Download

Up-regulated or higher (247):
ACAA1, ADRB2, AKT1, ALDH1A1, ALOX15B, AMIGO2, ANXA4, APLP2, AQP4, ARC, ARF3, ASCL1, ASNS, ASS1, BAD, BCL11A, BEX1, BIK, BMP7, BNIP3, BUD31, CA9, CACNB2, CARTPT, CCDC47,
CCDC86, CCNB1, CCND2, CDK2AP2, CDKN2A, CEACAM5, CENPU, CEP55, CHAC1, CHGB, CHI3L2, CIAO3, CKAP2, CKB, CKS2, CLDN5, CLIC4, COL11A1, COPS7A, CRHBP, CRMP1, CRYM, CXADR, CXCL13, CXCL5,
CYB5A, CYFIP1, DAPK1, DDX39A, DEFA5, DGKZ, DLGAP5, DPYSL4, DSG3, DSTN, DTNA, DYNLL1, E2F2, EFNA1, EIF1AX, EIF4G1, ENO2, FABP6, FAHD2A, FBXO11, FBXO21, FCN3, FCRL2, FDXR, FIS1,
FKBP11, FOXO1, FOXO3, FUCA1, GABBR2, GADD45B, GALNT11, GALNT3, GFAP, GJA1, GLB1L2, GNA11, GOLM1, GPRC5A, GRB14, GRB2, GSTP1, GTPBP8, GTSE1, HEPH, HMG20B, HMMR, HOPX, HSPA14, HYOU1,
IGFBP2, IL32, IL6R, ING3, INSM1, ISOC2, KBTBD11, KCNJ16, KCNK3, KLK6, KRT20, KRT7, KRT8, LBH, LIMS1, LMO3, LMO4, LPCAT1, MAOA, MAP7, MBOAT7, MCRS1, MCUB, MKNK1, MRPL58,
MRPS2, MRPS31, MSLN, MT1E, MT1F, MT1G, MT1H, MT1M, MT1X, MT3, MXRA7, MYBPC1, MYT1L, MZT2A, NANS, NCAM1, NCAN, NDNF, NEBL, NEFH, NEK2, NKX2-1, NME1, NNMT, NOL12,
NPTX2, NRGN, NSG2, NUDT11, NUP85, NUSAP1, OGDH, P3H2, P4HB, PADI3, PCSK1, PEBP1, PENK, PFDN4, PIN1, PLA2G4C, PLAAT3, PLK1, PLTP, POLR1D, POP7, PPP2R5E, PRDX4, PRKCZ, PRMT1,
PROM1, PRR15L, PTMS, PTPN13, PTPRD, PUDP, PYROXD1, RACGAP1, RAD23B, RASSF2, RBM3, RBM34, RETREG1, RGS13, RNASEH2B, RPA1, RPS5, S100A10, SCARB1, SCD, SCG3, SCGB1A1, SCNN1A, SEM1, SFTPA2,
SFTPB, SFTPC, SFTPD, SH3GL3, SLC1A1, SLC27A5, SLC2A5, SLC30A1, SMC1A, SNAP25, SORBS2, SOSTDC1, SPINK1, SPINK4, SPON1, SPON2, SYT1, TAGLN2, TBC1D4, TENT5C, TEX10, TGFBI, TIMM13, TLE4, TMEM100,
TMPRSS2, TNS3, TRAPPC2L, TRAPPC3, TRIM2, TSC22D3, TSEN34, TSPAN12, TUBB6, TUT7, TWF1, TXNDC9, UBA1, UBE2S, UNC50, VAMP1, VAMP5, WASHC3, YME1L1, ZBTB16, ZC3HAV1, ZNHIT1

Down-regulated or lower (244):
MDK, LAMB3, SRGN, AFP, HK2, CSTA, CD36, SUPV3L1, COL3A1, CAP2, ITPRID2, TTC3, IER3, VEGFC, ADA2, DDX3Y, IFI16, PALMD, S100A7, SERPINB2, ADCY7, RRP8, PHLDA2, PTGS1, MGLL,
NR2F1, ASPH, EREG, OLFML2A, PIK3CD, RPS4Y1, CRISP3, DUSP6, RNF167, BCAR3, CEBPB, IFRD2, SORBS1, PRAME, PER3, DUSP5, LEF1, PLIN1, PRNP, PHLDA1, CXCL8, GAS1, VNN1, ZFP36L1, TMEM230,
THBD, COL4A5, IL1RN, GATM, WWTR1, CXCL10, MICB, LGALS3BP, IFIT1, UGT2B28, CDC37L1, FST, COL6A1, EIF1AY, TNC, HMGA2, NT5E, TMPRSS3, AQP3, PDZD8, MCTP1, LPXN, HBB, KRT14, BEX4,
SOX9, PDGFRB, DVL3, TMEM164, NREP, GBP1, DMD, PLAU, STX1A, LCN2, GSTM3, WLS, TRIB2, ITSN1, POSTN, AHR, CASP1, FGF13, STC1, ORM1, DSP, PNN, AP1S2, SLC20A1, STUB1,
CCN2, TIPARP, POPDC3, ADIPOQ, LTF, CASP2, GPR65, SCGB2A1, DENND5A, COL6A3, TACSTD2, ISOC1, MGAM, ITIH2, EML1, MAMLD1, IFIT3, ADAMTS1, S100A12, ESR1, G0S2, ZFPM2, BST2, CDKN2C, ASAP1,
FCN1, SNAI2, LPL, CXCL11, CSNK2B, PRKAR2B, LYZ, IRF1, PLXDC1, ITGA6, DDX21, CAPRIN2, DEFB1, STRN3, SLC2A10, MARCKS, VCL, ACSL4, FOSL1, DLC1, S100A9, PPIF, CXCL12, COL15A1, SPRY1,
MEIS1, TIMM22, TRIB3, SPRY2, SEMA3G, JRKL, PPP3R1, BCL3, SLC37A4, CSAD, ZNF423, MEIS2, TBX2, RNF144A, GATA2, CAMP, TPBG, F3, CEACAM6, COL14A1, MMP8, MMD, CHI3L1, MYO1B, PCOLCE,
DKK1, ADGRG6, IVNS1ABP, KYNU, LAMP5, SPATS2L, APOA2, LPIN1, LIF, RRS1, EHBP1, TMC5, GEM, ATF3, PER2, NRP1, IFI44L, CX3CR1, NCOA2, CHST15, SYNJ2, THBS2, GALNT6, LYPD1, MAP4K4,
S100B, IL1B, CTSZ, AKR1B10, IFI44, PJA2, THBS1, KDM5D, ALDH1A3, TBC1D9, CP, TIMP3, TSPAN3, CTSK, NID1, AKR1C2, SCML1, PDLIM4, FEZ1, COL7A1, EIF5A, CSRP2, AHSG, ITGAM, LTBP1,
DUSP4, TGFB1, HTRA1, ARG1, CDA, CSNK1A1, TRPV2, DDR2, PLAT, BHLHE40, FOXN3, RGS4, PAK1, INAVA, PJA1, USP18, CARD10, CPE, NCF2
